# CPC018 A375 6H-BRD-A65327625-10.0

Organism: Homo sapiens
Source: Enrichr library LINCS L1000 Chem Pert
Set type: genes differentially expressed after treatment with a drug or compound
Resource: https://clue.io/

Up-regulated or higher (19):
ITCH, ATN1, SEC63, AAGAB, CPOX, INO80B, IL6ST, INTS9, IL16, APOF, FSD1, GNL3L, BAG3, ARHGAP12, CRB1, ASB4, PNLIPRP2, PGAM1, ADAP1

Down-regulated or lower (13):
- ATP7A (ATPase copper transporting alpha)
- IGFBP2 (insulin like growth factor binding protein 2)
- DYNLL1 (dynein light chain LC8-type 1)
- GP9 (glycoprotein IX platelet)
- CD47 (CD47 molecule)
- DPYD (dihydropyrimidine dehydrogenase)
- CNTNAP1 (contactin associated protein 1)
- H3C11 (H3 clustered histone 11)
- POU5F1P4 (POU class 5 homeobox 1 pseudogene 4)
- DHRS2 (dehydrogenase/reductase 2)
- ATP6V0A2 (ATPase H+ transporting V0 subunit a2)
- ADSS2 (adenylosuccinate synthase 2)
- SMAD3 (SMAD family member 3)
